Organism: Homo sapiens
Source: Enrichr library Sciplex Drug Perturbation Signatures 2025
Set type: genes differentially expressed after treatment with a drug or compound
Resource: https://jaspar.elixir.no/

Up-regulated or higher (500):
AARS2, ACBD3, ACO2, ACTG1, ACTR2, ACTR3, ADAMTS3, ADAMTSL4, ADARB1, ADGRE2, ADGRE5, ADGRV1, ADORA2B, AFF1, AFTPH, AGAP1, AGO3, AHI1, AKAP8, AKAP9, ANGPT1, ANKRD10, ANO6, AP2A1, AP2B1,
APTX, AQR, ARAP3, ARFGEF1, ARHGAP21, ARHGAP6, ARHGEF11, ARID1B, ARID4B, ARIH1, ARK2N, ASCC1, ASH1L, ATAD2, ATAD3B, ATF6B, ATF7IP2, ATG7, ATM, ATOSA, ATP11B, ATP13A3, ATP1B3, ATP2A3, ATP2B4,
ATP6V0A1, B3GALNT2, BABAM2, BAZ1A, BCL2L1, BIRC6, BLTP2, BMP2K, BSDC1, CAAP1, CAB39, CALCOCO1, CAMK2G, CAPRIN1, CAPZA1, CAPZB, CASS4, CATSPERB, CBFB, CC2D1A, CCDC91, CCNC, CCNT2, CDC42BPA, CELF1,
CENPE, CENPF, CEP350, CEP83, CEP85, CEP95, CFAP161, CFLAR, CHD4, CHD9, CIZ1, CLASP1, CLEC16A, CLIP2, CLTC, CMC4, CMIP, CNNM2, CNOT2, CNOT4, COG4, COG5, COMMD1, CORO1C, COX15,
COX5B, CPED1, CPNE7, CPPED1, CR1L, CSMD1, CSNK1A1, CTNNA1, CTPS2, CTTN, CUL5, CUX1, DBF4, DBF4B, DDB1, DHX29, DHX35, DIAPH1, DLG5, DNAAF9, DNAH8, DNAJC1, DNAJC11, DNPEP, DOT1L,
DSCAM, DTL, DTNBP1, DYNC2I1, DYRK1A, EIF2A, EIF2AK3, EIF2B4, EIF3K, EML2, EMSY, ENPP3, EPC1, EPC2, ERBIN, ERC1, ERCC1, ETFA, ETNK1, EVI5, EXOC3L2, EXOC6, FAM117A, FAM120A, FAM13A,
FAM13B, FAM171A1, FAM234A, FARS2, FBXL20, FBXO11, FBXW7, FCHO2, FER, FGD6, FUBP3, GALM, GALNT5, GDA, GLE1, GLG1, GLYR1, GMCL1, GMPR, GNB1, GOLGA1, GOLGA2, GOLGA4, GOSR1, GPAT3,
GPR107, GRAMD1A, GRAP2, GTF2B, GTF2IRD1, H2BC15, H3-3A, H4C8, HAT1, HECTD1, HERC2, HERC4, HIVEP1, HMBOX1, HMGCS1, HYCC1, IGF2BP2, IGF2BP3, IKZF1, IL16, IMMP2L, INIP, INPP5B, INTS4, IPPK,
IQGAP2, IREB2, ITGA2B, ITGB5, ITPR1, JAK2, KANSL3, KAT2B, KDM4C, KDM6A, KEL, KHDC4, KHDRBS1, KIF13B, KLHDC3, KMT2C, KMT2E, KNTC1, KPNA4, KRIT1, LARP4B, LDLR, LGR4, LIN9, LMBR1,
LMO2, LONP2, LRBA, LRCH1, LRPPRC, LRRC8B, LTBP1, LUC7L, LYPLA1, MACROH2A1, MAP2K5, MAP3K5, MAP3K7, MAP4, MAP4K5, MARCHF3, MARK4, MAST4, MBD4, MBNL1, MBOAT7, MCM3AP, MCU, MED13, METTL16,
MICAL2, MIER1, MINDY2, MINK1, MKLN1, MLLT10, MMAB, MTA3, MYO18B, MYO19, MYO9B, NAA25, NBAS, NCKAP1, NF1, NFAT5, NFATC2, NFATC3, NIBAN2, NLK, NLRP1, NOP58, NPC1, NPEPPS, NPL,
NPLOC4, NSRP1, NSUN4, NUMB, NUP214, NVL, ODR4, OLA1, OSBPL3, OSTM1, OXNAD1, P2RX1, PAFAH1B1, PAN3, PARD3B, PARP4, PARPBP, PCCA, PDLIM5, PDS5A, PDSS1, PEX6, PHACTR2, PHF21A, PI4KA,
PIAS1, PIBF1, PIF1, PIK3CB, PLAGL1, PLEC, PLEKHA2, PLEKHA5, PLK4, PMEPA1, PNPT1, POLE, POLE2, POLK, POLR2B, POM121, PPA2, PPARD, PPARGC1B, PPIL2, PPM1F, PPP1R12A, PPP1R12B, PPP6R3, PRDX5,
PRIM2, PRKCA, PRKCB, PRPF3, PSMA5, PSMD1, PTK2B, PTPN1, PTPN7, PTPRJ, RAB3GAP1, RAI1, RAPGEF1, RAPGEF2, RARS1, RASSF3, RBM28, RBM39, RBMX, REEP3, RELN, RFX7, RHD, RHOG, RNASE3,
RNF168, RORA, RPL35, RPRD1A, RPS6KA3, RRP36, RSPH3, RSRP1, RYK, SAMSN1, SATB2, SCARB1, SCCPDH, SCFD1, SDCCAG8, SDHB, SEC24D, SERGEF, SERPINA2, SERTAD2, SFMBT2, SFXN5, SH2B3, SLC10A7, SLC25A37,
SLC25A42, SLC39A11, SLC6A6, SLC9D1, SLCO2B1, SMARCC1, SNRPC, SNX13, SNX14, SNX29, SNX6, SORBS1, SPAG9, SPATS2L, SPG11, SPIDR, SPTB, ST3GAL2, STAM2, STAT3, STIL, STIM1, STK38, STRN3, STX6,
STX8, STYXL1, SUPT6H, SUZ12, SZT2, TACC3, TALDO1, TATDN3, TBC1D10B, TBC1D15, TBC1D22B, TBK1, TCF12, TCF25, TDG, TENM1, TFCP2, TGFB1, TIMELESS, TLK1, TMEM131, TMEM135, TMEM63A, TNRC6A, TOM1L1,
TOP1, TP53BP1, TPCN1, TRA2A, TRAK1, TRAM2, TRAPPC9, TRIM44, TRIP12, TRMT2B, TRRAP, TTBK2, TTLL10, TUT4, TYW1, UBA2, UBAP2, UBE2B, UBE2K, UBE2L3, UBE2R2, UBE4A, UBN2, UBR1, UBR3,
UFD1, UNC13D, UPF3B, USP22, USP32, USP34, USP9X, VAPA, VASP, VEPH1, VEZT, VIRMA, VPS13B, VPS35L, VRK1, VTI1A, WDFY1, WDFY2, WDFY3, WDR26, WDR33, WDR45, WIPF3, WNT5B, WSB1,
XKR3, XPO1, XRRA1, YES1, YIPF4, YME1L1, YTHDF2, YWHAQ, ZC3HAV1, ZC4H2, ZCCHC7, ZEB2, ZFAND6, ZFP36L1, ZFPM1, ZFPM2, ZFYVE9, ZMIZ1, ZMYM2, ZMYND8, ZNF169, ZNF207, ZNF609, ZNF791, ZNFX1

Down-regulated or lower (497):
ABCC1 ABCF1 ABL2 ACBD6 ACTN4 ADGRB3 ADNP AFG2A AGAP3 AGO1 AGO2 AIG1 AK1 AKAP11 ALDH1A2 ANAPC16 ANK1 ANK3 ANKRD12 ANKRD17 ANP32B AP3B1 AP3D1 APLP2 APOE
ARHGEF12 ARID1A ARID3A ASCC3 ASPM ATP11A ATP2A2 ATP2B1 ATP5F1B ATXN10 ATXN2 BACH2 BAZ1B BBX BLTP3A BPTF BRCA1 BRD2 BRD3 BRD4 BRI3BP BRIP1 BSG BTNL9 CALR
CANX CARS1 CBFA2T3 CBX5 CCAR1 CCDC47 CCNI CCNL2 CD2AP CD58 CDC27 CDC42SE2 CDK12 CDK17 CDK6 CDKAL1 CEBPZ CELF2 CEP128 CEP85L CFH CHD1 CHST11 CLIC4 CLIP1
CLSTN1 CMBL CMTM4 CNKSR3 COA1 COMMD10 COTL1 CPEB4 CPSF1 CRBN CREB5 CSPP1 CST3 CTCF CTSC CTSD CUTA CXXC5 CYB5R4 D2HGDH DCAF6 DDI2 DDOST DDX17 DDX6
DENND1B DENND4A DLK1 DNAJC9 DOK7 DPP7 DSG2 DYNC1H1 ECPAS EEF1D EEF2 EIF2AK4 EIF2B3 EIF3A EIF4EBP1 EIF4G1 EIF4G3 ELOF1 ENO1 ENOX2 EPHB6 EPRS1 ERI3 ERP44 ESRRB
EVL FAF1 FAU FBH1 FBXL13 FBXO17 FDPS FHIT FKBP5 FNBP4 FNDC3A FNIP2 FOXO3 FSAF1 GAB2 GABPB1 GABRE GABRG3 GALK2 GALNT15 GAPDH GARRE1 GART GATAD2B GCLM
GFPT1 GLUL GLYAT GMPS GOLPH3 GPBP1 GSTP1 GTPBP10 H1-10 H2AZ2 H4C3 HBE1 HBG2 HBZ HDGF HEATR1 HIC2 HIF1A HIPK3 HNRNPK HNRNPR HNRNPU HOXB3 HS2ST1 HSP90AA1
HSP90AB1 HSP90B1 HSPA5 HSPA9 HSPB1 IGF2BP1 ITCH ITSN2 JAK1 JARID2 KANSL1 KCNQ5 KDM4B KHSRP KIF13A KIF20B KIF2A KIF5B KLHDC10 KLHL23 KMT5A KRT8 KSR1 KTN1 LAMP2
LAPTM4B LARP1 LDAH LDB2 LIMS1 LMAN1 LMAN2 LMNB1 LONP1 LRIF1 LRRFIP1 LYRM7 MACF1 MACO1 MAML2 MAN1A1 MAP1B MAZ MCM4 MDH2 MDN1 MEIS2 METTL15 MFGE8 MGA
MIPOL1 MKI67 MND1 MPZL1 MROH1 MRPL13 MRPS25 MRTFA MRTO4 MSI2 MTCH2 MTHFD1L MTHFR MTR MUSK MYADM MYB MYO1D MYO6 MZF1 MZT2B NAF1 NAP1L4 NASP NAT10
NCAM2 NCOA4 NCOA7 NEDD4 NFATC2IP NFIA NIBAN1 NKTR NMU NOL10 NOL9 NOM1 NR6A1 NRDC NRIP1 NSD1 NSD2 NUCKS1 NUP210 NUSAP1 OAZ1 OIP5 OSBPL9 P4HB PA2G4
PABPC1 PABPC4 PACSIN2 PBK PCED1B PDCD6IP PDIA4 PDZD8 PGPEP1 PHC3 PHF3 PIK3CA PKIB PKP4 PLOD1 POFUT4 POU2F1 PPIB PPM1E PPP1CA PPP1R9B PPP2R5E PRPF40A PRRC2A PRRC2C
PSMA1 PSME4 PSPC1 PTBP3 PTH2R PTK2 PTMA PTPRC PTPRR PTTG1IP PUM3 QSER1 RAB11FIP1 RAB27A RABGAP1L RABL6 RACK1 RAD51B RANBP1 RB1CC1 RBBP4 RBL1 RBM19 RBPJ RDX
REPS1 REV3L RHAG RHBDD1 RHOA RHOBTB3 RHOT1 RIOK3 RIPOR3 RNF157 RNF217 RNF24 RPL12 RPL15 RPL28 RPL29 RPL3 RPL30 RPL37A RPL7L1 RPLP0 RPLP1 RPLP2 RPS10 RPS12
RPS14 RPS16 RPS18 RPS19 RPS2 RPS24 RPS25 RPS3 RPS5 RPS8 RPSA RRP1B RSL1D1 RTN3 RTN4 RUNDC1 RUNX1 SACK1A SBNO1 SCAI SCD SCFD2 SCN9A SDC3 SEC11A
SELENOO SERBP1 SET SETD2 SETX SFPQ SIK3 SIL1 SIPA1L1 SKI SLC13A3 SLC19A1 SLC1A5 SLC20A2 SLC25A13 SLC2A3 SLC38A1 SLC7A1 SLC7A11 SLTM SMAP2 SMARCA4 SMC4 SMIM44 SMYD3
SNRPD2 SON SOS1 SPIRE1 SQLE SREBF2 SRRM1 SRRM2 SSBP2 SSH2 SSR1 ST8SIA6 STAT5B STT3B SUPT3H SYNCRIP TAF1D TAF4B TBCE TBL1XR1 TCERG1 TCF3 TCF7L2 TEAD1 TFR2
TFRC TGFBR3 TGOLN2 THRAP3 TMBIM6 TMEM116 TMEM131L TMEM209 TMEM41A TMEM43 TMPO TNIK TOP3A TOR1AIP2 TPM3 TPR TPX2 TRAF3 TRIM28 TSC22D2 TTC3 TUBA1B TUBA1C TUBB UBE2G2
UBE2Z UBE3D UBL4A UBN1 UBR4 UBTF UPF1 URB2 USP25 USP6NL UTRN VCL VDAC1 VPS13C VPS72 VTA1 VWDE WARS1 WDR20 WDR27 WNK1 XIAP XPO5 XPR1 YARS1
YDJC YTHDC1 YWHAB YWHAZ YY1 ZBTB11 ZBTB20 ZCCHC8 ZDHHC14 ZDHHC17 ZFAND3 ZKSCAN1 ZNF106 ZNF124 ZNF248 ZNF33A ZNF367 ZNF621 ZNF706 ZNF721 ZRANB3 ZYX

Gene set: K562 BARICITINIB 10UM 24H
